Modules of co-essential genes from genome-wide CRISPR screens of cancer cell lines (Wainberg and others, 2021)
Organism: Homo sapiens

Module 1760: GREB1L, LY75, RMDN2, ST6GALNAC4, TMC6, TMEM192, ZNF775
Module 1761 (enriched for intra-Golgi vesicle-mediated transport): ASNA1, CLEC16A, COG1, COG2, COG3, COG4, COG5, COG6, COG7, COG8, GET4, PTAR1, RAB1A, RAB1B, RAB2A, SAR1A, SEC23IP, SLC10A7, SLC39A9, SURF4, SYVN1, TM9SF3, TMED10, TMED2, TRAPPC12, TRAPPC13, TRIP11, UNC50, VPS54
Module 1762 (enriched for calcium ion binding): CDH19, FBXO15, PRKCSH, TESC, TMEFF2, UBXN6
Module 1763 (enriched for anterograde axonal transport): ARL8B, BLOC1S2, KIAA0922, SNAPIN, SUMF1, TMEM131, TMEM39A, TMEM57
Module 1764: ARMC2, CNKSR3, DYNLT1, FNDC1, IPCEF1, LPA, MTFR2, NEB, OPRM1, PARP14, PHACTR2, PLG, TMEM151B, WISP3, ZDHHC14
Module 1765 (enriched for structural constituent of nuclear pore): GYPB, GYPE, MYBPC2, POM121L12, TMEM155
Module 1766 (enriched for cell redox homeostasis): ABCB8, ABCF2, ARHGEF5, CHPF2, CRYGN, GIMAP6, NOS3, PDIA4, PRKAG2, REPIN1, TMEM176A, TMEM176B, ZNF212, ZNF425, ZNF467, ZNF775, ZNF783, ZNF862
Module 1767 (enriched for response to tumor necrosis factor): C2orf50, CD14, FAM101A, KLF11, RBKS, TMEM178A
Module 1768 (enriched for actin monomer binding): COBL, DUSP19, FAM149A, OR2T5, TCF20, TMEM184C
Module 1769: CDK3, CXCL6, EPHB3, SAG, SLC7A7, TMEM190, TRPC3
Module 1770 (enriched for structural constituent of eye lens): ABCB6, CASP10, CPO, CRYGA, CRYGB, CTDSP1, CXCR2, FAM134A, GPBAR1, IHH, LANCL1, MARCH4, MOGAT1, MREG, OBSL1, SLC11A1, TMBIM1, TMEM198, TMEM237, TRAK2, TUBA4A, VIL1
Module 1771 (enriched for cell cycle arrest): CCDC85A, EHD4, FAM63B, IFNG, PA2G4, SMARCC2, TMEM200B
Module 1772 (enriched for transferrin transport): ATP6V0C, CCDC115, CCDC47, CYB5B, EMC1, EMC2, EMC3, EMC4, EMC6, EMC7, EMC8, NCLN, TFRC, TMEM147, TMEM208, WDR7
Module 1773 (enriched for inorganic anion transport): ATG2A, B3GNT1, BBS1, BSCL2, C11orf84, CCDC88B, CD248, CHRM1, CNIH2, DNAJC4, FERMT3, FKBP2, FLRT1, GPHA2, HRASLS5, KCNK4, KCNK7, MACROD1, MAP3K11, MAP4K2, METTL12, NAALADL1, NPAS4, NRXN2, NUDT22, PACS1, PCNXL3, PGA3, PPP2R5B, PRDX5, PYGM, RASGRP2, RCOR2, RPS6KA4, SAC3D1, SCGB1D1, SIPA1, SLC22A11, SLC22A25, SLC22A8, SLC25A45, SNX15, SNX32, SPDYC, TM7SF2, TMEM109, TMEM179B, TMEM216, TRPT1, TTC9C, VEGFB, YIF1A, ZBTB3, ZFPL1
Module 1774 (enriched for sperm midpiece): CAMLG, GIGYF2, PPAP2B, SLC26A3, TMEM232
Module 1775: BAAT, BARHL1, C9orf43, FAM73B, GOLM1, LHX2, LRRC8A, TMEM246, TMEM38B, TMOD1, TRPM3, TTC16, ZNF322, ZSCAN30
Module 1776 (enriched for nuclear euchromatin): CREB1, CTLA4, FAM124B, FZD5, TMEM14A, TMEM262
Module 1777 (enriched for peroxisome): ARL11, CLEC3B, KIAA0226L, KIAA1107, KPNA3, LACC1, SLAIN1, TMEM30B, URAD
Module 1778 (enriched for metallocarboxypeptidase activity): AGBL3, ARF5, ARHGEF5, ATP6V0A4, CCDC136, CPA1, CPA4, CPA5, CPED1, CTAGE4, EPHB6, FLNC, GRM8, METTL2B, OR9A2, PAX4, PRRT4, PRSS1, PRSS37, RAB19, RNF148, SMO, STRA8, THAP5, TRPV5, TSGA13, WEE2, ZNF783
Module 1779: C19orf18, COX7A2, FEM1A, GJB2, KHDC3L, MLH1, PCDH20, TNC
Module 1780 (enriched for positive regulation of canonical Wnt signaling pathway): AP3S2, ETFA, LRP6, NEIL1, PARPBP, SCG3, TCF24, TNKS
Module 1781 (enriched for skeletal muscle contraction): PPP1R18, SGSM3, TNNT1, WDR90, ZNF442
Module 1782 (enriched for hydrogen peroxide catabolic process): ACSF2, ADAM11, ANKFN1, ANKRD40, ATP5G1, BCAS3, C17orf67, CACNA1G, CALCOCO2, CHAD, COIL, CUEDC1, EFCAB3, EPX, GDPD1, HAP1, HOXB5, HOXB9, LIMD2, LPO, LRRC46, MBTD1, MKS1, MPO, MTMR4, MYCBPAP, NGFR, NME1, NME2, NXPH3, OR4D1, OR4D2, OSBPL7, PCTP, PLEKHM1, PNPO, RNFT1, RSAD1, SAMD14, SCPEP1, SCRN2, SEPT4, SGCA, SKAP1, SP6, SPAG9, TBKBP1, TBX21, TEX2, WFIKKN2, XYLT2, YPEL2
Module 1783 (enriched for regulation of GTPase activity): EFNA5, FAM19A3, MED12L, NDUFAF2, RAPGEF6, TNFAIP8, TNS1, TRIM23
Module 1784 (enriched for protein targeting to mitochondrion): ADAT2, C14orf166, C19orf52, CDIPT, CIAO1, DOLK, FDXR, GNB1L, GTF3C6, HSCB, LYRM4, MMS19, MRE11A, RTCB, TIMM10, TIMM9, TOMM20, TOMM22, TPI1, TRMT6, TRMT61A
Module 1785 (enriched for integral component of mitochondrial inner membrane): CCNF, MEF2D, PPOX, RBM26, TOP2B, WSB1
Module 1786: ASB18, LBH, PSMD9, TCF23, TPRN, TRMT61B
Module 1787 (enriched for transcription factor activity, RNA polymerase II proximal promoter sequence-specific DNA binding): DNTTIP1, FOSL1, JUN, TRERF1, ZFP36L1
Module 1788: CDCA2, CSNK1G1, ENPEP, FAM47E, NPNT, PPP3CA, TREX1, VEPH1
Module 1789: BIN3, CCDC109B, HIST1H4I, IGFL1, LCORL, LYAR, MGST1, POLI, PRRC1, RPP25, SEC11C, TBC1D19, TRHR, UQCR10, ZNF611
Module 1790: DNAJB9, HYI, LIPA, PHTF1, SLC25A24, TMEM243, TRIM21
Module 1791: C6orf120, FYTTD1, NT5DC1, PITX1, PREP, RITA1, TRIM25
Module 1792: APH1B, BBIP1, RFTN2, STYXL1, TRIM3, ZNF136, ZNF732
Module 1793 (enriched for drug binding): DEFB108B, DEFB130, FOLR1, FOLR2, KDM4E, STARD10, TRIM48, TRIM49D1, TRIM64B, ZNF705A
Module 1794 (enriched for intracellular): ARHGEF5, OR2A5, OR9A2, TRIM48, TRIM49B, TRIM49C
Module 1795 (enriched for mitotic spindle assembly): BIRC2, BIRC8, TRIM34, TRIM5, TRIM6
Module 1796: ETFDH, KLHL2, PDLIM3, RRH, RXFP1, SIRT6, TPCN1, TRIM60, TRIM61, VEGFC, WDR17
Module 1797: ANKRD16, APOM, FGF12, HIST1H2AI, NLRP12, PEX11G, SLC23A3, TRIM63
Module 1798 (enriched for extrinsic apoptotic signaling pathway in absence of ligand): ATP13A1, BCL2, BCL2L2, ETV6, MARCH5, MCL1, PMAIP1, RER1, THAP3, TRIM8, UBE2J2
Module 1799 (enriched for protein polyubiquitination): AMBRA1, C16orf72, PPP2R5C, TRIP12, UBE4B, UBR5, VCPIP1
